Gene list: CRCGN014_HEPG2_3H:N11
Species: Homo sapiens
Database: Harmonizome dataset Carcinogenome Chemical Perturbation Carcinogenicity Signatures
Description: aroclor 1016 38.8 um perturbation at 3 h in HEPG2 (Carcinogenome)
Set type: small molecule perturbation
Association: gene-small molecule perturbation associations by differential expression of gene following small molecule perturbation
Measurement: gene expression by L1000 assay

Increased expression (35):
ABCC5 DDIT4 MAP7 EVL INPP4B PPARG IER3 ABHD6 P4HTM EPHB2 TRIB1 MYC RAB21 PRR15L MLLT11 TRIB3 CIAO3 GSTZ1 EPHA3 CHN1 SNAP25 EGR1 DIPK1A ATP11B NR1H2
CLDN4 SNX7 GFPT1 ADRB2 VGLL4 FOSL1 TIAM1 CORO2A PEX11A COPS7A

Decreased expression (23):
PCNA LDHD TLR4 MAPK13 ZNF586 UGDH NGRN PCCB GRWD1 C2CD5 CDKN1B AZGP1 SNX11 TMEM97 PECR CDC25B BLCAP IDH1 GNAS FRAT1 PSRC1 ATP6V1D CYP7A1
